Gene list: Genes Up-Regulated In The Cortex Of zQ175 KI Mice Vs WT GSE123657
Species: Homo sapiens
Database: Enrichr library HDSigDB Human 2021
Study: GSE123657
Set type: gene signatures collected for Huntington's disease research
Resource: https://www.hdinhd.org/

Genes (154):
TEF, ATF7IP, MACROD1, FLOT1, BABAM2, ARMCX6, TUBA1A, AKR1A1, GNG3, HDAC1, PALM3, TUBA1B, MYPN, TAOK3, EWSR1, SLC6A15, TUBB, FAM124A, ANTXR1, PRDM8, DPYSL3, BEAN1, RAB4A, MOV10, S1PR3,
MTURN, ABCA8, ITGA3, KCNQ4, SP140L, POLR2A, RBM3, STMN2, STN1, RPRM, EXTL2, SAV1, PROB1, GLRX, ARSB, KIAA1671, ZNF467, SNN, BEX1, CBX4, PSME1, SSTR1, NAV3, PHF1, FKBP1B,
TEDDM2P, POFUT1, CRMP1, MASP1, ABCB1, SNX32, SLC45A3, CITED2, COL4A3, CRY1, TGFB1I1, ABHD1, PWWP2B, APOD, TMEM43, PRR14, POFUT3, NTN4, DLX4, CYB5R3, CTSF, NOP14, RUFY1, CCDC136, BCAS3,
TCEAL3, MANBA, LGALS8, TMC3, MAP2K5, DYNLT1, MARCKS, SP140, ACOX3, FLOT2, VWA3A, DNASE1L1, ENPP6, NUDCD3, CHDH, CYP4X1, PCYT1B, IRGM, COL8A1, TCEAL5, CAVIN2, PLB1, KLHL20, MED12, IL17D,
PCDH11Y, BEX2, AMMECR1, TRNAU1AP, SLC41A3, TGFBR3, NEUROD1, GEMIN7, TRPV2, ANXA5, RGMA, MGST3, TFR2, PLAT, CNTN6, ADAMTS2, HTR5A, BAG3, MET, RSPO3, RAB11FIP1, FLNA, CDH20, SCG5, POU3F2,
PCDHB5, CALHM5, TRIM7, NR3C2, SYNGR3, TPM2, DENND2B, FMO1, FBXO21, DNAH14, FRZB, RAB33A, TPRG1L, NPR2, FAH, ALOXE3, RELL1, MAF1, STK10, RNASEL, NIPAL3, GKN3P, TOMM34, KDELR1, PCDH11X,
ZFP57, PALLD, FLNC, FADS3
